Gene set: CRCGN015_MCF10A.WT.HP_24H:K08
Species: Homo sapiens
Database: Harmonizome dataset Carcinogenome Chemical Perturbation Carcinogenicity Signatures
Description: trichostatin-a 3.33 um perturbation at 24 h in MCF10A.WT.HP (Carcinogenome)
Set type: small molecule perturbation
Association: gene-small molecule perturbation associations by differential expression of gene following small molecule perturbation
Measurement: gene expression by L1000 assay

Increased expression (1000):
PRAF2, HMOX1, FOXO4, KCTD5, PLA2G15, WFS1, ST3GAL5, SKIC2, MCOLN1, DNM1, PTPN1, RAP1GAP, ALDOC, GNAI2, PHKG2, INSIG1, STAT3, GAA, CEMIP2, GRN, NOSIP, VAT1, IGF2R, FOS, KLHL21,
LGMN, COMP, CDPF1, FGFR4, ID2, IGFBP3, DNAJB1, TCFL5, WDR19, RTF2, TMEM50A, SMIM29, SSBP2, VPS8, ANO10, HDAC5, OCEL1, SNIP1, SDF2, TESK2, SLC25A44, RMC1, PIK3R3, POLD4, CASP9,
HECTD3, STXBP1, YIPF1, TUBB2B, RAB4B, GABARAPL2, CTSA, DYRK3, ABCF3, RSU1, GOLGA7, MALT1, PEPD, POLG2, DNAJB2, RING1, SQSTM1, TIMP2, STX1A, VPS11, FIG4, STAT1, UBE4A, BNIP3L, TUBB4A,
CLBA1, ABCG1, FAM117A, CDKN1C, CCNA1, H2BC21, GDI1, ABHD6, RBBP5, KIF3B, NFS1, ATG2A, SMARCD3, CDK5, KLHL26, FYN, CCDC92, HADHB, SERPINE1, CALCOCO1, ENAH, NUCB2, DFFA, GCC1, SPAG4,
SENP2, MYLK, ASMTL, ASB6, RNASE7, RAB3A, DDX24, PDE6D, LCMT1, GOLGB1, PIGT, TBC1D10C, WHR1, SEPHS2, SETD3, TM7SF2, ALAS1, VIPAS39, STUB1, CHMP1B, ACLY, HDAC3, WDR47, SPSB3, MOSPD3,
SARAF, ARFIP2, CYB5R1, CALCOCO2, TTLL1, CSRNP2, CYB5R3, ACTR5, AAMDC, PIK3R4, MMP1, ABCB6, ADRA2C, SNAP29, OSBPL9, ATF3, PSMD2, MAST3, WDTC1, P3H1, KDM5A, SMYD3, FOSB, ACAD10, PLD3,
CTR9, APBB3, NRDC, KIF5C, AKR7A2, LRPAP1, EPB41L2, MAOB, IDUA, MAP1LC3B, EXTL2, RRAGD, IFT81, SMPD1, SLC2A6, LDHC, HABP4, GALNS, TKTL1, TCTN1, NDRG3, FAH, BBLN, GMCL1, PGPEP1,
GET1, GNG7, GALNT10, SLC25A4, TRIM62, MARCHF2, JARID2, OTUD3, PPP2R5B, TP53BP1, MARCKSL1, CARMIL1, SPATA2L, NME5, STIMATE, HLTF, LSR, MLF1, TUFM, ACAD8, GCDH, PAFAH1B3, UBE2L6, ZNRD2, TBPL1,
EPHX1, UNC5B, TRAFD1, FUCA1, ASAP3, SCPEP1, TPST2, YPEL5, WIPF2, MAN2B1, COG4, FASTKD5, ATP6V1E1, CATSPER2, CCDC28A, USP20, GPR137B, ISG15, CDK19, WHRN, AGBL5, NPC1, TNFSF9, STX5, KIAA0513,
DHX16, PWWP3A, COL21A1, EFHC1, SEMA3A, PLEKHO2, PBXIP1, NXPH4, MYL9, TEX2, ADGRL1, HSPA1B, PRKCZ, IFI6, CYB5R5, HERC1, ALDH2, CTSF, FBXO2, NDRG4, CDK5RAP3, DNAL4, SPATA2, BMPR2, RUNX3,
CALU, PCYOX1L, APBB1, MBD1, FXYD7, CRK, PCBP3, ATG4B, KIF3C, FDXR, CDIPT, NELFE, MARK4, HSD17B8, NIT1, SNTA1, LIN37, MKNK1, LZTR1, SRP14, VSIG2, CIRBP, WIPI1, FCHO1, WDR45B,
LOC112694756, CADM1, VWA1, SIPA1, PACS2, NQO2, SS18L1, IFT20, KLHDC10, SH3BP5, DNAH3, METRN, LSM14B, RAD17, SERINC1, SNAI1, COL11A1, GLRX, MPC1, IZUMO4, CANT1, TMEM132A, RBKS, PSENEN, VKORC1,
RASL11B, GTF2B, COG2, MAP3K3, DHX57, ROGDI, KIFAP3, WASHC5, APLP1, INSR, DRC9, TSNAXIP1, RRAS, POP5, MSH5, BSDC1, SLC8B1, KIF1B, KCTD13, JUND, HINFP, TECPR2, ODF2, FAT1, TRIB2,
ATMIN, PIERCE1, WIPI2, ELOVL5, EGR1, PCDH17, TXNRD1, TMEM59, DUSP10, MAPK3, CIB2, VAMP7, ABCB9, ZCWPW1, ATP1B1, PPFIA3, FARP2, KLHL24, SDC3, CLEC16A, RRAGC, DNAAF11, SLC25A20, ZNF331, FAM8A1,
PHKA2, AKTIP, NISCH, H1-2, DALRD3, TBC1D19, RNF114, FAM50A, SOX4, YIPF3, RUBCN, BPHL, TRIM23, ATP1A4, RAB11FIP1, RRAGA, ZCCHC24, ATP6V1D, MMUT, DZANK1, FRAT1, CDK5RAP1, NPTXR, ATOX1, DIABLO,
ATP7B, BPGM, RBM6, NIPSNAP1, MAN2B2, RELB, TTC3, AKR1A1, ESS2, NPC1L1, TMEM127, GADD45B, GLO1, ABCD3, ZDHHC7, NME7, SIN3B, DGAT1, ASAH1, CEBPA, CKB, YJU2B, H2AC6, RPS6KC1, PLPPR2,
NR4A2, EFNA3, DKKL1, OGFOD2, MACO1, NECAP2, TERF2IP, HEBP1, NFIL3, STX7, NBAS, ZC2HC1A, TRIM24, PGAP6, ALAD, GCC2, DHCR7, RNF103, CLCN6, DAAM2, CDR2L, AHCYL1, SIK2, KCTD17, OTUB2,
MGST3, PPP1R11, PINK1, BBS1, ZNF277, ZNF280A, PZP, IFT88, NCALD, RB1CC1, TCIM, RABAC1, SIPA1L1, PRAME, SIRT2, ERI3, CHMP5, SIX1, KDM5B, PORCN, IFT52, FDFT1, TPST1, DCTN3, HIF1AN,
MAPRE3, YIPF5, YPEL1, FGF9, COMMD9, EGR3, MYLIP, CEP104, EGFL7, CHMP2A, ST8SIA4, FAM53C, DDX27, MED8, AGO1, KLHDC4, MMP24OS, ZDHHC14, GPX4, CLTCL1, GSTM3, CCS, MXRA7, TOR1AIP2, ULK1,
TOR1B, COX7A1, TMEM59L, HSD3B2, HMGCL, TLE3, PPP1R16B, OGDHL, ICAM4, CUTA, IRF7, SLC30A9, PFKFB2, TMEM53, TBX2, CETN2, MPPED1, ALX3, BAMBI, P4HA2, ITM2C, DLGAP4, SYF2, CLTC, BUD31,
BICRA, PFKFB3, TMUB2, RER1, PI4KA, LTA4H, SFTPA2, MXD4, DCUN1D2, SNED1, LDHD, CEP131, ZMAT3, COL1A1, PDK2, MAN1A1, WDR7, SPCS1, TSHZ2, SAMM50, UBL5, BEST1, TUSC2, LPCAT3, HECTD4,
DMAP1, SPAG9, TTLL3, PRSS23, OSBP, MICALL2, GSTA3, ARHGEF18, RNF34, MFAP2, ACOT8, GNA12, RAB6B, XYLT1, MLYCD, PHF1, ZER1, MFN1, MARCHF3, NPHP4, INPP5K, PLAAT3, ZCCHC14, INTS3, HADHA,
RAB26, HS2ST1, RCOR1, PHC1, ATP6AP2, TLR5, MEF2C, ABCC10, KIF3A, PADI2, CRELD1, CD3E, RNF11, TPPP3, PTTG1IP, SERPINI1, EIF4A2, CYTH1, SREBF1, SLC35E2B, PAPSS1, BGN, PLPP6, DDR2, INTS11,
CRLF1, CYP11B2, BBOF1, CBX7, KIF17, TSPYL2, MMP24-AS1-EDEM2, CBR1, KATNB1, BNIP3, KIAA0040, MEAF6, EFNB2, SFXN3, TMEM47, IFT27, MIDEAS, PPT2, UFD1, FECH, GAGE8, RGN, STAT2, C6orf89, HSPA2,
NR4A1, KHDC4, NPL, SPG11, ZMAT5, MEGF8, SCGB1A1, DXO, TNRC6B, MFAP1, PSMD13, SKI, SNAP23, RNF40, SF3B5, CDKN2D, UBXN7, ASCL3, SPINK2, PPP1R15A, DHX40, PHF20L1, TOM1, RNF5, ATP1B2,
ZNF394, PHOX2A, TAGLN, EZR, TMCO6, MMD, ELAVL3, ATP2B1, GSTA1, TUBG2, SLC9A5, AARS1, TNFRSF13B, SH3GLB2, TBC1D17, AGAP1, HMGCR, H2AC25, TRIM52, RTN3, EIF3I, TSPYL4, CTDP1, WIF1, NEDD9,
AKIRIN1, MTMR14, GAL3ST4, ABCA7, NDNF, QARS1, DDTL, PLCG2, UAP1L1, FBLN5, ZNF324, IFT25, SMARCA1, GPATCH8, ROM1, GALT, TUFT1, SNAPC2, CD55, PPP1R2, COPB2, TMCO1, LIN7B, NR4A3, TM2D1,
HSPA1A, GNS, RALGAPB, HCFC1R1, ENPP4, IDH1, KPTN, ALDH6A1, OSBPL2, BBS9, NSF, SLC50A1, GTF3C1, MAGEH1, HPCAL4, NGFR, P4HB, DHCR24, FAM131A, SERPINA5, MOAP1, TSPY2, HSPA12A, LIG4, KTN1,
AGTPBP1, SECISBP2L, DLX2, CMTR1, GFOD1, CDK2AP2, CXXC1, STX12, KIDINS220, ELMO2, SLC17A7, MICA, GABARAPL1, STX2, NDRG1, HIP1R, CRYZL1, BAG6, ALPG, DDX42, MYL10, HIPK1, HAND2, LEPROTL1, LANCL1,
SH2B1, KIF1A, VASH1, TMEM41B, ALDH4A1, SLC67A1, LMTK1, RNFT2, BCL7B, ARL3, TRIM37, NXF2B, VAMP3, APH1B, UBXN1, SEMA4F, RPS6KA2, DGKD, NOCT, PREPL, C2CD2L, ANTXR1, COPG1, GM2A, PPT1,
SIGIRR, CLDN9, CCL3L3, TTBK2, POLR2J3, MCOLN3, OS9, MAPK8IP2, MFSD1, PPP6R1, MEF2D, SLC35E1, PSMD4, CNPY4, SERTAD3, SRP54, SEPTIN6, ZNF212, MUL1, KDM6B, LMF1, SKIC3, BBC3, ADGRG2, TBC1D16,
KIAA0319L, RANBP9, CBX4, CDH11, INHA, PCMT1, CP, ATP6V0B, GNB5, CEP290, ABHD8, COX6A1, TSC2, MRNIP, AREL1, SYT12, SLC38A12, NME3, PIEZO2, SPTBN5, NFKBIL1, AP3M2, CYP21A2, ICAM1, PDZD7,
PRR14, EIF4A3, IFT56, ARID5A, RBM4B, CHSY1, CYP17A1, CHI3L2, PFKFB4, TLE6, AGER, ZBTB40, MED23, HOOK1, KIFC3, FUBP3, ZNF778, NUP133, MCCC1, RND1, DNAJC4, SNN, PIP5K1C, ATP6V0E2, MAGEB2,
PPOX, MAPT, UNC13B, GNAZ, DLGAP3, WBP1L, FAM50B, FOSL2, MAPRE2, COX7A2L, RASGRP2, GULP1, ELOB, CUL7, HTRA2, NCK2, PRSS53, IFFO1, SLC7A7, CCP110, TMEM45A, HEXIM1, TIMM10B, WRAP73, EMC3,
PTPRT, TBX21, INSL4, RCN3, COLGALT2, FGG, MTOR, MAP1B, CYP4B1, DMPK, SYN1, MKLN1, TRAK2, TFIP11, DSTN, ZDHHC3, VCY1B, OPLAH, ARMCX3, CLDN10, DOK1, ULBP2, ARL8B, CCPG1, PYCR1,
SLC46A3, MAGT1, ARHGAP29, FTSJ3, TSG101, MSRB1, CPT2, KANK3, TK2, GRHPR, TUBB2A, ATXN3, TBX3, IP6K2, ROBO4, SHARPIN, RNF122, KLHL27, ARVCF, NR0B2, MIA3, C4BPA, CRAT, KLC1, FOXJ3,
MKS1, SYNGR3, CHCHD7, CLIP2, TMEM121, WDR26, RASA4, CEPT1, CTC1, NEO1, PIAS3, CTF1, CAP1, PLXND1, KYAT1, APPL2, ERCC2, CYP26B1, ATF6, SLC12A2, ST6GALNAC4, SETD1A, ZDHHC6, SLC22A17, NCOA1,
PLA2G6, GARRE1, NAA11, FAM168A, EPB41L1, TTC28, ZFAND3, USP8, ACD, CFAP69, DCTN1, PLEKHS1, ATOSB, PMS2, TMEM74B, FTO, LRRC36, SYP, TBX4, RABL3, RSRP1, RAB8B, VPS39, SDK2, SHC2,
THEMIS2, MYO5A, SH3BP4, PPME1, DOK7, HMBOX1, ARAP1, TAF1, PRPF4, COL9A1, SIRT3, SLAMF1, CEMIP, WWC3, TFE3, ANKZF1, IFI30, C4A, SH3GL3, PALM, CTIF, ETV5, CRISPLD2, UBTD1, UNKL,
PMM1, MAF, PJA2, DNAI4, ANKS1A, PIK3C3, ATRN, ENO2, TFRC, KCTD2, APOA4, ENGASE, IRF2BP1, BAHD1, BTBD3, SYNDIG1, MICU1, SLC25A1, SFSWAP, HOMER2, ETNK2, CST8, PLA1A, PTP4A3, GSK3B

Decreased expression (1000):
PSMB8, CCNA2, DCK, FOXM1, TEX10, MAD2L1, KIF4A, CDC25B, CDC20, PLK1, KIF20A, UBE2C, CCNB2, PCBD1, ISOC1, CDK1, DERA, ADI1, MYC, KIF11, ASPM, C1QBP, CCNB1, S100A8, HJURP,
DLGAP5, AURKA, ELOVL6, TUBB6, BIRC5, TTK, KEAP1, SPAG7, SUV39H1, ZWINT, HMMR, KIF14, TMEM109, TOP2A, LPGAT1, CDCA3, POLE2, PRC1, CKS1B, STAP2, PBK, NCAPH, CDCA8, CENPA, MSRA,
KRT14, AURKB, DEPDC1, HMGB2, CDK4, CHEK1, ATF5, LMNB1, FBXO5, SQOR, NUSAP1, SYPL1, MSN, DDIT4, TIMM9, MKI67, MCM3, RACGAP1, MICALL1, TROAP, MYBL2, NFKBIA, NDC80, SCRN1, PTTG1,
TP53, NUP85, DCTD, CBR3, ANP32B, HOXA10, DEK, CEP55, S100A6, TPX2, SPC25, NOP16, GAR1, GINS1, NSMAF, FXN, KIF23, MRPL12, TACC3, TSEN2, KIF15, DSG2, VBP1, ERCC6L, STMN1,
PLP2, CDKN3, MAK16, PPRC1, PGM1, FANCI, MRPL15, PSRC1, OIP5, BORA, H2AZ1, FGFBP1, FEN1, KIF18B, RAB25, SLC35F2, DNAJC9, GTSE1, SMAGP, IRAK1, NEIL3, POLA2, MINDY1, MELK, RRM2,
BLCAP, MORC3, SMC4, NEK2, CLN6, SLC25A13, MAPK13, CEBPD, IMP4, YEATS4, INPP4B, SHCBP1, HNRNPM, PDSS1, KIF18A, PFN1, SNRPA, HSPD1, WDR43, FASN, HMGB1, TK1, PIMREG, CENPM, ESRP2,
TMPO, SORBS3, CCDC86, ACOD1, METTL1, TRIP13, PMF1-BGLAP, MLLT11, HNRNPA2B1, PLSCR1, RAD51AP1, FABP5, MZT2B, NMI, MRPL58, HOXA10-HOXA9, EXOSC8, DBF4, PCLAF, LSM5, ANXA1, TRMT5, PSMC6, CDT1, ACOT2,
STAT6, MZT2A, DTYMK, SLC27A3, MRTO4, YARS2, TSPAN4, RAN, LBR, ECT2, CDC25A, NUP54, ENOPH1, PYGL, AIMP1, PUF60, MCM5, YKT6, IL1A, MCM7, DKC1, ARHGAP11A, NCAPG2, BASP1, IL1RN,
NAT10, SMNDC1, DDX39A, SINHCAF, RFC3, CKS2, TCERG1, NRIP1, ARHGEF5, ARHGDIB, HNRNPAB, MCRS1, PLK4, DNMT1, CENPU, MRPL11, JADE2, ZCCHC10, HMGN2, TIMM13, KRT5, TM9SF3, SPDL1, PUS1, GINS2,
AIMP2, RFX7, NCAPG, MRPS7, SESN1, ITGAE, CTPS2, MTPAP, RAD23B, GPR87, PHF2, ABCE1, PARPBP, SEPHS1, WDR74, CENPN, SENP6, MBNL1, DTL, MGST2, ANAPC1, IRX4, GTPBP8, CNDP2, DUT,
PTPN9, RFWD3, NUDT15, TIMCC, SNRPA1, SRSF3, CRYBG1, KIFC1, CDCA4, BARD1, KANK1, FHL2, SLC39A1, SNRPE, SRMS, CKAP2, CHEK2, DPH2, CCNC, HNRNPH3, PLEKHJ1, EFHD2, BDH1, STAG2, TEAD4,
NOL11, HNRNPA3, BAG3, PSMB10, FOSL1, IGFBP6, FIS1, NDUFAF4, MRPL3, CTCF, BUB1, KRT6A, ERAP2, PTBP1, PA2G4, REEP5, TRIM22, IL4R, TMEM267, CYREN, GMFB, GINS3, NFKB1, IARS1, XPO1,
PSMB6, TMPRSS11E, RCC1, CD320, KCTD9, NSD2, GTPBP6, TRMT11, PALB2, CTDNEP1, MCM10, GJB5, PCNA, MANEA, H2AX, PTPN3, GSTO1, TIPIN, DHFR, SYNCRIP, MTHFD2L, PKP3, MRPS2, SRSF2, SMPD4,
KRT13, IVL, PGAM4, IFI16, BANF1, GADD45GIP1, ASF1B, ST20-MTHFS, PMM2, TMX1, APOBEC3A_B, DCAF17, SOAT2, TMA16, SPAG5, IFRD2, MCMBP, COA3, ANXA3, PCF11, WEE1, ST6GALNAC2, MCM6, PRR15L, MRPL9,
PFAS, FBXO7, PHF11, HMGN4, PUM3, BRCA1, BAZ1A, MCM9, RRP7A, MIS18A, ABT1, RBMX, REV1, PTGES3, EOGT, SKA1, CHAF1A, DNM1L, URGCP, UCK2, DDX56, BUB1B, FADD, SPRY2, HMGA2,
SREK1, VRK1, GEMIN4, DAZAP1, NDUFB2, NETO2, POMK, CCDC59, RBL1, TPBG, CENPF, SPRR1A, USP3, ADH5, ELAC2, UMPS, BMAL2, MMP14, GNA15, CNBP, TMSB15C, ESRP1, CBLL1, FOXE1, HNRNPF,
PSMA4, CUL1, HSPB1, TLR3, RRAS2, HDAC2, NOL8, BRIX1, GNL3, ASCC3, CTAGE8, CCT5, COX10, GPSM2, RAD51, EIF4E, MRPL24, NT5E, MRPL23, LSM7, HMGN1, COL17A1, AK6, DSG3, WDHD1,
RYR1, NNT, KATNBL1, NUCKS1, THUMPD2, FERMT1, POLE3, RAB38, HINT1, TNNI2, SH2D4A, PPP1R14B, BNC1, SUCLG2, RGS2, ZNF274, NOP14, BCAP29, INPP1, TMEM243, RNPEP, LRRC41, CDC25C, HDGFL3, TSKU,
CTSL, NOC3L, CNTRL, TUBGCP5, PRR11, DONSON, TUBGCP4, DNAJC5, PRDX4, KAT2B, DUSP11, DDX47, EMG1, NUP37, HLF, SPRR3, ZMYND11, SFRP1, FIRRM, CAPZA1, AKAP8, ATAD2, SPRR1B, NCAPD2, TBC1D2,
ICE2, TACC2, SNX5, MAP3K20, HSPE1, TIMM23, RNF146, GGCT, AHSA1, MCUB, NIT2, HADH, SLC25A2, SNRPG, LOC102724594, TCOF1, MRPS16, SELENOT, SPPL2A, ARHGAP15, WDR82, C2CD2, CAND1, PUS7, PPP3CC,
RRM1, GDF15, UGP2, ADORA2B, TRIP6, TWF1, C1GALT1C1, RAB27A, PAICS, LOC124905557, RBX1, CCT4, MAP4K4, CSRP3, COL4A6, ALDH3A1, NUDT1, CRCT1, ATIC, PSMA2, PRRG4, MCTP2, CDK6, SLC35D2, CD44,
TRA2B, ATG3, CAPN15, DDX28, REEP4, CASD1, POU5F1, SYNE2, SLC3A2, CSE1L, WDR18, CCNF, NEMP1, VRK2, MMADHC, MST1R, SPINK5, PAXIP1, TMSB4X, UCHL5, VANGL1, TIMELESS, SMYD5, PSMG1, DNA2,
KRT15, NME1, AUNIP, ST14, CD58, TDP1, FABP4, AEN, EPB41L4B, VAV3, MPZL2, PUDP, MYH6, LSM3, EIF5, CLCA2, DDX54, PACSIN3, ANP32E, POLK, SRSF4, APIP, MDFIC, CRTAP, YJU2,
FCER1A, HNRNPD, SMYD2, RIOX2, CD81, TARBP2, EIF4G1, FASTKD4, SPTLC1, INTS14, PES1, MTHFD1, BID, HNRNPK, TFDP1, IFIT5, CBX5, ARHGDIA, ACOT9, SIAH2, PTPN20, HOXA11, MTX2, ZHX2, NDC1,
MTERF3, PSMA3, ERBB2, RAB33B, FBXO17, THOC7, UBQLN2, STYK1, DARS1, INAVA, PRMT1, GPN1, IFITM3, MED28, TNFAIP8, MYH2, MRPL19, RAB27B, NLE1, NUP42, PAGR1, CA3, PPP2R1A, BCHE, RPN1,
S100A14, EPCAM, ZC3H4, TUBGCP3, KRT18, NEK3, FXYD3, HELLS, PSMD14, LSM6, CDC45, LOC128966597, RAD54B, MYL2, HMGA1, GABRP, CNIH4, PTK6, POLR3E, FASTKD2, UPP1, PROCR, HMBS, RMI1, SP140L,
TYMS, PROSER1, QTRT1, PRPF38B, GART, ORC6, PSMA1, FKBP11, ZNF282, CDC42SE1, CMAS, CNOT9, S100A2, MYOF, PLOD3, EXO1, RPIA, KLK5, USP13, EVPL, CDX1, TRAF4, KBTBD2, EPHA1, PPIF,
ALG5, TMEM11, VAMP8, ASAP2, DHRS7, KPNA2, POLD1, APOBEC3C, RRS1, MRPL35, PPP2R2A, CDC6, ANXA8L1, EMC6, F8A2, INTS7, COL4A1, DNAAF5, TGFBRAP1, DCPS, GMNN, KAT5, WDR12, HOXA7, TP53I3,
DDB2, AMMECR1, CYCS, PTER, KRT6B, PON2, DSN1, SRC, KLF5, YME1L1, ANP32A, UBE2D3, SPARCL1, FAM216A, CASQ2, NMU, TLCD3A, METTL4, RAPGEFL1, PTMA, SLC7A1, PTPRZ1, CLDN8, FBXW4, CLDN7,
MAT2B, RANGRF, S100A10, CEBPG, SRSF7, LOC128966622, ERH, CCT8, CCDC91, POGK, HOXA2, CBX3, LAD1, SRP9, TFCP2L1, PRMT3, ANXA7, ARTN, DSC3, GALNT12, GABPA, TGDS, NCKAP1, COX6A2, CAPN2,
GSAP, INPP5E, GTF3A, AVEN, SNRPB, ZNF33B, MAGOHB, RGS20, CCT7, ZZZ3, NIP7, ELMO3, THAP10, FLOT2, MLST8, SLC43A3, WDR77, TRDN, BLOC1S1, YAF2, DNAJC2, DENND1B, ZFP36L2, CENPE, FNBP4,
PNO1, SVIL, PDIA5, PDGFA, PSMB9, PRMT5, E2F8, CUL5, MAPK1IP1L, SPCS3, TRMO, EIF3B, HIRIP3, TRIB3, MPDU1, LAMB1, PPP4R1, SET, SHMT2, FAIM, MRPS35, ELOF1, CHD9, CENPI, PLEK2,
TMED5, TLK1, NPM3, CCT2, SMN2, COL4A5, ELP5, CDV3, HRAS, ITPA, ZFP30, XIAP, PLIN1, LSM2, ENTPD6, HERC6, EXOSC9, SF3B3, SP3, CTDSP1, DENND1A, EWSR1, HAUS7, GFUS, SEPTIN9,
BYSL, FPGS, CCL19, CTSC, ECPAS, CBFB, PAK1IP1, SERPINB13, LIN28A, MRPL46, SRI, LARP7, STX17, HOMER3, MRPS34, MED22, PLBD1, PGAM2, TRIM5, CSTA, MYL1, NIBAN1, ZWILCH, PSMC3, DNAJA3,
KLHL41, MYOT, PERP, MCM4, PRCC, MGMT, RPP38, GEMIN2, GOLT1B, ANAPC13, HOXB9, KLK10, MYL11, PYDC1, TAF5, RAB11FIP2, SYNPO2L, SALL1, ADAMTS3, CHTOP, NUP205, TXNDC9, RCN1, GRID1, CHAF1B,
VPREB1, EEF1AKMT3, USP1, AKR1D1, EIF6, NXT1, CCT6A, DUOX1, IGSF1, PHOSPHO2-KLHL23, LAMP5, POLR2D, ARPP19, SLC16A1, PRPF19, SCUBE2, ACTN1, HSPH1, TASOR, FAM174C, POLD3, NANOG, AQP3, XPO7, TXNDC15,
MRPL39, MYO5C, SMPX, RPL39L, LANCL2, CNTLN, SNUPN, LINS1, MYBL1, ENTR1, CLPX, SLC37A1, GNG10, MRPL4, KLHL2, SNRNP40, ATP13A3, ARMC6, CDKN1B, MAOA, ITGB5, PYROXD1, MYF6, MAIP1, DGUOK,
CCDC88C, MCTS1, HOXA1, DSCC1, U2AF2, ERLIN1, EIF4A1, GPA33, HMOX2, MOK, CFLAR, NSMCE4A, PRDM13, TMPRSS11D, TAF1A, ITGB1BP2, NCS1, NT5C, CDC123, REXO4, DPP3, SMARCB1, RBFOX1, ADIPOQ, OVOL2,
DHX30, GUF1, NUBP2, CCT3, CENPQ, SLC25A15, TP63, CAB39, ANGPTL7, FUT3, RBBP8, PSMD8, NAE1, XPO4, MYO19, TTC27, PTX3, EREG, IFNGR2, PDGFRL, PHACTR2, TSR1, FKBP4, XRCC3, GLMN,
UGGT1, ACIN1, IL18, ADCY8, SMAD3, SETMAR, ALOX15B, LRIG1, PMS1, HMGB3, UBE2S, MRPL17, ACTA1, HAS2, APOL6, SLN, RBPMS, LY6E, ADGRA3, SSB, TJP2, CAAP1, ATRIP, OXCT1, SETD1B
